# CPC020 PC3 24H-tolazamide-10.0

Organism: Homo sapiens
Source: Enrichr library LINCS L1000 Chem Pert
Set type: genes differentially expressed after treatment with a drug or compound
Resource: https://clue.io/

Up-regulated or higher (2):
- ZNF91 (zinc finger protein 91)
- NYX (nyctalopin)

Down-regulated or lower (3):
- CASP2 (caspase 2)
- CCL5 (C-C motif chemokine ligand 5)
- MRPS2 (mitochondrial ribosomal protein S2)
